Perturbed factor: KLF9 (DataSet_01_222)
Organism: Homo sapiens
Source: KnockTF
Method: differential expression after knockdown or knockout of a transcription factor or cofactor; direction is not given

Most changed genes, in the source's order (500):
CA9 KLF9 NFE2 COXFA4L2 KCNU1 EDN1 JUN DDIT4L RNU6ATAC PTGDS PLA2G3 ALDOC GPT SERTAD4 CXCL8 IFIT2 IL7R ANTXR2 CLDN1 ZNF467 CDKN1C ANKRD1 MBOAT7 SCARA5 DACT1
THBS1 SVOPL SNORD56 PPFIA4 IL6 COL15A1 LOC646960 CTCFL MYBPC2 QPRT QDPR SPAG4 HHAT UBASH3B PSEN2 ENC1 TMEM187 CD19 USH1C MIR21 H1-0 DLG2 EPHA2 LETM2 CCL2
KLHL3 RAB26 SLC2A12 LOC81691 SUCLA2 INHBE CCN1 SHISA2 PTGER1 SLIT2 WWC3 PI3 TERC TNFRSF12A ARHGDIB SNORA63 SNORA28 CCL5 SLC44A2 SCARNA9 ACSF2 SRPRA SERPINF1 GPC1 DKK1
MAMDC2 SDSL ANG PCK1 PYGM HMOX1 LYPD1 TMT1A PDGFRL SEMA4F IFIT3 HEY1 OLR1 FOSL1 RERGL GPRIN3 FOXO4 COL1A2 VPS37D TMEM144 SNORD35A SACK1A SNORA80E MYO5C MSMO1
CYP26B1 LRRC8C SNORA4 SCNN1A DYNC1I1 ALPI PCSK9 HES1 IGF2BP2 CLCNKA NUDT7 GSTT2B MR1 SNORA57 CACNA1H ABHD8 ODAD3 HS1BP3 WIPI1 TSPAN13 TNFRSF21 BACE2 ZNF395 IDI1 STRA6
CFL2 GPC5 ETNPPL GREM2 HCP5 LGSN SNORA74A PPP1R3C INSIG1 LPAR5 HBE1 NYNRIN DAND5 WNT11 TERF2IP PDK4 CASTOR3P MYOM1 SMAD6 NDRG1 TRAPPC3L GSTT2 CYTH1 RASGRP1 CLIC3
SNORA48 ARL3 FCMR PRICKLE1 SNX10 PRKCE CCN2 NUDT18 ID2 HSD17B14 BNIP3L ZNF831 MVP DUSP6 SNORD12C RSPO3 BAIAP2L2 DNMT3L LOC100131551 FOSB TIMP4 CGNL1 SNORD24 GOLGA8A H4C1
PPP1R16A LITAF RNY5 KLHL24 LRIG1 STAC2 ENO2 RPRML TGFBR3 PCK2 FKBP15 GK BATF3 MXD3 TMEM107 SNORD12 ID1 CRISPLD1 UCN2 RNASE4 HOXB8 FAM13B TMEM190 SNORA2B TUBB2B
TMEM52 IGFBP3 FJX1 EFEMP2 LCN15 SNORD51 MSRB2 SATB2 ARNT PTGES RAB38 LRRC26 CGA VGF D2HGDH ARF3 RNF212 TRIML2 HPD SULF1 DNAJC4 ARK2C ECEL1 NRTN SPINT2
OGFRL1 CFD B9D1 BNIP3 METTL9 NBN SPRED2 GBP1 UNC5A SMAD7 CA11 BMP6 MLXIPL SNORA21 PPIF MPI ANXA3 SDC4 ALKBH7 TBX2 ABHD14B SNORD66 GCA EGR1 ZSCAN12
NDFIP1 TBC1D13 SERPINB9P1 GSTO2 SH2B3 ETV5 TAF12 HES6 TMUB2 FGF19 SCARNA22 SNORA27 OTX1 COX15 AMH SCG5 GDF11 GGA2 JUNB ZNF860 RNU12 SYTL4 SNORA51 CPT1C PLEKHG1
TP53INP1 RHBDL3 TUBB4A CXCL2 VASH2 CREG2 H3C8 OSCP1 RWDD2A ATP2B4 LPIN1 MVK SNORD62B KCNJ12 THSD4 IDH2 FGF11 NOS1AP NDST4 CALY OCRL PPP2R1B RHBDD2 ZNF311 SCARNA20
KDM5B RGMA MVD SCARNA14 LRRC8D CCNG2 SYNC SNORD43 TNFRSF14 SNORA67 RHOC SNORD2 SNORA9 H4C2 ABHD4 DIABLO AXL PGM2L1 ATP6V0E2 SNORD41 NME3 PITPNA SLC46A1 ELFN2 SNORA75
NUAK2 MYH10 SNORD105 SIRT4 SNORD68 CHRD CUZD1 CTH AMTN DNM3 COL4A4 IER3 H19 WDR19 RELB ETV4 PMEL ASAP3 KANK4 SDS SNORD100 TSHZ2 SNORD104 LAMA1 PRKAB2
ABLIM3 TPMT TGOLN2 SNORA80A TMT1B IP6K3 SPINK4 PRIMPOL PLPP5 PFKFB4 SNORD101 FDFT1 VWF SNORA38B ARG2 GALNT12 BBOX1 EPHB2 SLC4A2 SUMF1 ANXA8L1 CYFIP2 IDH1 CAV1 NIPSNAP1
RHOU SGIP1 REEP6 HIGD1A PRR22 DYNLT2B USO1 CHST8 LRPAP1 SLC25A42 ANGPTL2 CRLF1 ATPSCKMT GALNT2 FLNC SKAP2 HLA-DOB ATP6V1G2 SNORA23 MIB1 IFT70B PLAU AP4M1 SNORD55 GLIPR1
ECHDC2 TSPAN31 H4C5 RNASEL SEMA3B GPATCH4 RGL1 SNCA SNRNP25 ADA EFNA4 GADD45B CCDC136 SCARNA11 IDUA ATP6V1H LOC729852 SNORD87 DOCK11 GSDMD KDM4D ASAP1 MAMLD1 FABP3 SLC2A13
GPR160 BLVRB CYP1B1 SLC20A1 SLC25A1 ALPK1 CTRL EXOSC4 MPDZ ZBTB46 HES4 INSIG2 ITFG2 SNORA62 ABHD17C CYBRD1 STX2 TBC1D16 FKBP11 BCKDHA LOC388588 DAP FAM167A CYP27B1 XPR1
TNFRSF10D SNORD42B SPRY2 DHODH SLC6A6 KRT17 GULP1 EVPL RNU11 SNORD21 NICN1 DSC2 CDH13 DDAH1 AQP3 DRC9 MFSD6 MRTO4 PABPC1L CSKMT TIPE1 WFDC1 OCEL1 DGKE PCYT2
SLC11A2 ACSS2 GLI2 EMP1 ALDH2 CDA AMHR2 ACTR8 RHOB TMEM45A ATP9A TNFSF10 PI4K2A EGLN3 NKX2-5 PRSS8 ULBP1 NARF HBP1 WDR25 FGFBP1 CLDN7 ATP6V0B LOC387647 PPP1R15A
